# CPC006 NCIH2073 6H-ku-0063794-10.0

Organism: Homo sapiens
Source: Enrichr library LINCS L1000 Chem Pert
Set type: genes differentially expressed after treatment with a drug or compound
Resource: https://clue.io/

Up-regulated or higher (49):
- AAK1 (AP2 associated kinase 1)
- ACO2 (aconitase 2)
- ADGRL4 (adhesion G protein-coupled receptor L4)
- ALDH4A1 (aldehyde dehydrogenase 4 family member A1)
- ANK2 (ankyrin 2)
- APEH (acylaminoacyl-peptide hydrolase)
- ARL6IP4 (ARF like GTPase 6 interacting protein 4)
- ATAD2 (ATPase family AAA domain containing 2)
- ATF4 (activating transcription factor 4)
- ATP8A2 (ATPase phospholipid transporting 8A2)
- B9D2 (B9 domain containing 2)
- BLK (BLK proto-oncogene, Src family tyrosine kinase)
- CA3 (carbonic anhydrase 3)
- CAPN1 (calpain 1)
- CAPN10 (calpain 10)
- CCNF (cyclin F)
- CD33 (CD33 molecule)
- CLEC4A (C-type lectin domain family 4 member A)
- COLEC12 (collectin subfamily member 12)
- COLQ (collagen like tail subunit of asymmetric acetylcholinesterase)
- COMMD4 (COMM domain containing 4)
- CTBP2 (C-terminal binding protein 2)
- CUL9 (cullin 9)
- CYP2A7 (cytochrome P450 family 2 subfamily A member 7)
- DACT1 (dishevelled binding antagonist of beta catenin 1)
- DKK3 (dickkopf Wnt signaling pathway inhibitor 3)
- ENDOU (endonuclease, poly(U) specific)
- FAM184A (family with sequence similarity 184 member A)
- FZD1 (frizzled class receptor 1)
- GPER1 (G protein-coupled estrogen receptor 1)
- HAGH (hydroxyacylglutathione hydrolase)
- HLA-DOA (major histocompatibility complex, class II, DO alpha)
- INPP5D (inositol polyphosphate-5-phosphatase D)
- KDM6A (lysine demethylase 6A)
- KIF2C (kinesin family member 2C)
- KLF3-AS1 (KLF3 antisense RNA 1)
- MAPKBP1 (mitogen-activated protein kinase binding protein 1)
- NOX1 (NADPH oxidase 1)
- NPR2 (natriuretic peptide receptor 2)
- NRG2 (neuregulin 2)
- OGFRL1 (opioid growth factor receptor like 1)
- OXA1L (OXA1L mitochondrial inner membrane insertase)
- PGM1 (phosphoglucomutase 1)
- PPFIBP2 (PPFIB scaffold protein 2)
- PPP1R16B (protein phosphatase 1 regulatory subunit 16B)
- PTGES (prostaglandin E synthase)
- PTK2B (protein tyrosine kinase 2 beta)
- UTP25 (UTP25 small subunit processome component)
- WIPI1 (WD repeat domain, phosphoinositide interacting 1)

Down-regulated or lower (81):
ABCE1, ADH5, ANAPC5, ANKRD12, AQP1, ARF6, ARID4B, ARPC2, ARSD, ASF1A, ATG4B, ATG9A, ATN1, ATP8B2, ATRX, AURKA, BATF, BLMH, BMP7, BNC2, BSPRY, CA12, CAPZA2, CASKIN2, CCHCR1,
CD40, CD7, CD81, CEP135, CLN3, COPS8, CORO1A, CPOX, CREB3L1, CREBBP, CYLD, EED, EP300, FADS3, FKBP4, GAPDH, GDI2, GGCX, GOSR1, HSPH1, IGFBP1, IGHM, IL16, IPO9, ITGA2,
JMJD7, KBTBD2, MCTP1, MELK, MYO1F, NHLRC2, NOP14-AS1, NPEPL1, NR3C1, NREP, PFKL, PKLR, PLP1, PLXNA1, PPIG, PPP2R5D, PRKCI, PRX, REEP4, RPA1, RPL18, RREB1, SERPINB13, SMC4, SOD2,
SOX11, SPINK2, SRC, TBC1D1, UBR7, ZNF586
